# JRA - Juvenile rheumatoid arthritis C0553662 human GSE7753 sample 176

Organism: Homo sapiens
Source: Enrichr library Disease Perturbations from GEO
Set type: genes differentially expressed in disease samples or models against controls
Resource: http://www.ncbi.nlm.nih.gov/geo/

Up-regulated or higher (320):
ABCC5 ABLIM1 ADAM19 ADAR ADIPOR1 ADM ADTRP APOBEC3B AQP9 ARHGAP18 ARHGAP9 ASGR2 ATF4 ATP2B1-AS1 ATP5MF AUP1 B4GALT5 BASP1 BCL2A1 BCL6 BLNK BNIP3L BST1 C10orf95-AS1 C5AR1
CARD8-AS1 CCNL1 CCR1 CD14 CD19 CD22 CD52 CD55 CD63 CD69 CD83 CDC16 CDC26 CDCA7L CDK5RAP3 CEBPB CEMIP2 CHPT1 CHRM3-AS2 CHST15 CHURC1 CLASRP CLEC1B CLEC2B CLIC1
CMPK2 CNOT11 CORO1A CORO1C COX5B COX6B1 COX6C CR1 CREG1 CSK CSNK2B CTSA CTSB CXCL8 CYBC1 CYP1B1 DACT1 DCAF12 DDX60 DEFA3 DTX3L DUSP1 EEF1D EGR1 EIF1
EIF2AK2 EPSTI1 EVL F13A1 FCGR1BP FCGR1CP FCGR2A FCRL3 FCRL5 FGR FOS FOSB FOXO3 FPR1 FTL GADD45A GAPDH GASK1B GCA GLRX5 GLYR1 GMFG GNG10 GNG11 GNL3
GPHRA GPHRB GPR171 GPR18 GSTO1 GUCD1 H1-2 H2AC11 H2AC18 H2AC6 H2BC12 H2BC21 H3-3B HAPLN3 HBA1 HBB HBD HBG2 HCLS1 HERC5 HLA-DOB HP HPR ICAM3 IER2
IFI16 IFI30 IFI44 IFI44L IFIT1 IFIT2 IFIT3 IFIT5 IFITM1 IFITM2 IFITM3 IFNGR2 IGHG2 IGK IGLC7 IGLV1-44 IL1RN IL4R INTS6L ISG15 ITGA6 ITGB2-AS1 JAK3 JTB JUN
JUNB KLF4 KLHL2 LAMP3 LAP3 LDHA LEF1 LEF1-AS1 LGALS1 LILRB1 LIMD2 LINC00926 LMNB1 LOC100287628 LOC100505497 LOC100507507 LOC100510692 LOC102606465 LTA4H LTBP1 LY86 LY96 MAFB MANSC1 MCL1
MGAM MIR21 MNDA MRPL52 MS4A1 MTURN MX1 MX2 MXD1 MXI1 MYD88 MYL6 NAMPT NDUFA1 NFIL3 NFKBIA NFKBIZ NIBAN3 NLRC5 NMI NOSIP NSA2 NSUN5P1 NT5C3A NUAK2
OAS1 OAZ1 OCIAD2 OLFM4 OTUD1 P2RX5 PARP12 PARP9 PDCD4-AS1 PF4 PFKFB3 PGAM1 PILRB PIM1 PIM2 PIM3 PLAC8 PLBD1 PLD6 PLSCR1 POU2AF1 PPBP PPM1A PPM1K PRKAR2B
PROK2 PROS1 PSMA1 PSMB8 PSMC5 PSME2 PTGS2 PTPN6 RAB31 RBL2 RGS10 RGS2 RHOB RNASE2 RPS15 RPS19 RPS20 RPS26 RPS4Y1 RRM2 RSAD2 S100A11 S100A12 S100A8 S100A9
S100P SAMD9 SAMD9L SAT1 SDHAP2 SELL SEPTIN1 SERPINA1 SERPINB1 SF3B1 SGK1 SH3BGRL2 SH3BGRL3 SHISA5 SIGIRR SIGLEC1 SIRAL2 SLC25A25-AS1 SLC25A37 SLC2A14 SLC2A3 SLC31A2 SNCA SNHG1 SNHG15
SOCS3 SP110 SP140 SP140L SPARC SRGN STEAP4 STRADB SULT1A1 TALDO1 TBC1D4 TCF7 TCIRG1 TENT5C THBD TIMP1 TMEM200B TMUB2 TNFSF10 TRABD2A TRAT1 TRBC1 TRIB2 TRIM22 TSPOAP1-AS1
TUBA1A TUBA1B TUBA1C TUBB1 UBALD2 UBB UBE2L6 UCP2 VCAN VNN2 WASF1 WASH2P WASH3P XAF1 XK ZFP36 ZFP62 ZNF101 ZNF558 ZRSR2

Down-regulated or lower (280):
ACTG1, ACVR2A, ADA2, ADHFE1, ADRB2, ALDH1A1, AP1S2, ARHGEF3, ARL4C, ARPC2, B2M, BRI3BP, C2orf69, CACNA2D3, CALM2, CANX, CAP1, CASC3, CCL5, CCNG1, CCR6, CD160, CD302, CD74, CD8A,
CDC42SE2, CDKN1B, CELF2, CLC, CLEC12A, CLEC4E, CNOT6, COX7A2L, CREBL2, CRIM1, CS, CST7, CSTA, CTSS, CTSW, CX3CR1, DCAF6, DDIT4, DHRS7, DLG5, DOCK10, DPYSL2, DYNLT3, ECHDC1, EEF1A1,
EEF1A1P9, EEF1B2, EEF1G, EEF2, EIF2S3, EIF3E, EIF3H, EIF3L, EIF4B, ELP3, EOMES, ESCO1, ESYT1, FBXL3, FCER1A, FGFBP2, FGL2, FOXN2, FTH1, GCH1, GNLY, GNPTAB, GOLGA8H, GPD1L, GSAP,
GSTP1, GTPBP3, GZMA, GZMB, GZMH, GZMK, HEXB, HLA-DPA1, HLA-DPB1, HLA-DQB1, HLA-DRA, HLA-DRB1, HLA-DRB3, HMGN3, HNRNPA1, HNRNPA1P10, HNRNPA2B1, HNRNPH1, HNRNPK, HNRNPU, HNRNPUL2-BSCL2, HSD17B11, IL10RA, IL12RB1, IL18RAP,
IL2RB, IL7R, IQGAP1, IRF8, IRS2, ITGAL, JAML, JCHAIN, KCTD10, KCTD12, KDM2B, KHDC4, KLRB1, KLRC1, KLRD1, KLRF1, KLRK1, KMT2E, LCP1, LENG8, LGALS2, LIX1L, LOC100131564, LOC100133583, LOC100505937,
LOC100507328, LOC100510697, LOC374443, LPCAT1, LYZ, MAGT1, MALAT1, MAP3K7CL, MBOAT1, MMGT1, MORF4L1, MRFAP1, MRPS6, MSL2, MT-ATP6, MT-CO1, MT-CO2, MT-CO3, MT-ND2, MT-ND3, MT-ND4, MYBL1, N4BP2L2, NACA, NEAT1,
NFATC2, NKG7, NME7, NOTCH2NLA, NPC2, NPIPB5, NR1D2, NR3C1, OPHN1, P2RY14, P2RY8, PABPC1, PABPC3, PADI2, PAN3, PAQR7, PDZD4, PID1, PIP4K2C, PPP1CB, PPP1R8, PPP3CA, PRF1, PSAP, PSTPIP2,
PTDSS1, PTMA, PTMAP5, QRICH1, RAB6A, RAB8B, RAD51L3-RFFL, RAP2C, RASSF2, RASSF3, RBP7, RCN1, REEP5, RESF1, RFLNB, RNASE6, RNASET2, RPL11, RPL12, RPL13AP6, RPL14, RPL15, RPL21, RPL22, RPL23A,
RPL24, RPL27, RPL27A, RPL3, RPL30, RPL36A, RPL36AL, RPL39, RPL4, RPL41, RPL5, RPL6, RPL7A, RPL8, RPS11, RPS13, RPS14P3, RPS16, RPS2, RPS25, RPS29, RPS3, RPS3A, RPS4X, RPS6,
RPS6KA1, RPS7, RTL6, RTN1, S100A4, SACM1L, SDCBP, SEC11A, SHQ1, SLC20A1, SMURF2, SNHG12, SNHG16, SNHG32, SNHG6, SPIN1, SPN, SS18L1, STARD7, STAT4, TARP, TBX21, TGFBI, TGFBR1, TGFBR3,
TMEM170B, TMEM91, TMEM9B, TMSB10, TMSB4X, TNFAIP2, TOMM20, TOMM7, TPT1, TRDV3, TRIT1, TXNIP, UBA52, UBE2E2, UBE2Q2, USP32P2, VBP1, VOPP1, VPS35, WBP1L, WDR43, WHAMM, XCL2, YWHAQ, ZBTB4,
ZFAS1, ZFP36L2, ZNF217, ZNF490, ZNF528

Study: GSE7753
